cytisine-5739
Homo sapiens, Harmonizome dataset CMAP Signatures of Differentially Expressed Genes for Small Molecules

Set type: small molecule perturbation
Association: gene-small molecule associations by differential expression of gene following small molecule perturbation
Measurement: gene expression by microarray

Increased expression (98):
AK5, ALOX5AP, AMACR, ARHGAP28, ARHGEF16, ARSD, ATAD5, ATXN2L, B9D1, BEGAIN, BGN, BLTP1, BMPR1B, CBS, CCDC198, CCL21, CD93, CDH8, CDKAL1, CDKN1C, CHI3L2, CLCN4, COMMD4, COMT, CORO7,
CPZ, CRB1, DNAJC4, ELK3, EPYC, FAABTP, FHL3, FOXG1, FRMD1, GNAO1, GPC3, GPM6A, HAL, HSF1, HTR1B, HTR3A, IGHA1, KHSRP, KIAA0040, KIF1C, LTBP4, LUZP4, MCF2L, MEG3, MINK1,
MLANA, MTERF4, MTSS2, MUC3B, MYO1F, NDUFAF7, NF1, NFATC1, NR4A1, NRL, ONECUT2, PAFAH2, PAX8, PDE5A, PER2, PGAP4, PHLPP2, POMT2, PPARD, PTGER3, RAB11B, RAB26, RAD51B, RGS5, RND1,
RNF126P1, RPRM, RPS4Y1, RUNX1, SHMT1, SIGLEC8, SOCS3, SOX2, STK16, TBCD, THBD, THSD4, TNFAIP6, TNFRSF13B, TNFRSF8, TRMT9B, USP27X, UST, VGLL3, VTCN1, ZCWPW1, ZER1, ZNF37BP

Decreased expression (98):
A1CF, ADAP2, AGPAT4, ATP8B2, B4GALNT1, BCL2L2, C1orf105, C1RL, CDIP1, CHST8, CLCN2, CNGB3, CPEB1, CPPED1, CRYBA2, CXCL3, DCAF13, DDN, DGCR11, DNAI4, DUSP8, EFNB1, ERN2, FAM184A, FBRS,
FBXL7, FBXO2, GAB2, GABRB2, GAL3ST4, GNAZ, H2BC14, H3C8, HDHD3, HROB, IFI6, IL17RB, IL1RAPL2, IL7, KLF3, LIPG, LOC257152, LSM14B, LYPD3, MACF1, MAPK12, MAST3, MGAT4A, MGC12488, MILR1,
MXD3, MYL5, MYL9, NUDT6, OR12D2, OR7E47P, ORAI3, OVGP1, P2RY6, PALMD, PARD6A, PER3, PLAAT4, PLEKHO2, PPP1R3C, PPP2R3B, PTK6, PXMP4, RAB3IL1, RAC3, RASSF8, RNF122, SCML2, SDC3, SH2D2A,
SIRT2, SLC20A2, SLC43A1, SLITRK5, SMA4, SND1-IT1, SOX12, SUGCT, SUPT5H, SUZ12P1, TENM1, TINAGL1, TMEM132A, TRIM25, TUBA3C, UBTD1, WFDC2, XRCC3, YPEL1, ZNF276, ZNF747, ZNF768, ZNF816
